Erdafitinib _NCI-H1573
Homo sapiens, Harmonizome dataset Tahoe Therapeutics Tahoe 100M Perturbation Atlas

Erdafitinib perturbation in NCI-H1573 cell line (Tahoe Therapeutics)

Set type: drug perturbation
Association: gene-drug perturbation associations by differential expression of gene following drug perturbation
Measurement: gene expression by RNA-seq

Increased expression (100):
EGFR, ASPH, ERO1A, CXCL8, LDHA, HSP90B1, THSD4, ENO1, PTPRM, GRAMD1B, MCL1, NDRG1, FNDC3B, CEACAM6, SLTM, LMO7, HSP90AA1, PDE4D, ARIH1, ERRFI1, FAM13A, KRT18, PKM, TMSB10, PABPC1,
INTS6, PTMA, CEMIP, PITPNC1, MACF1, DSPP, CD55, CAV1, S100A10, KCNMA1, HSP90AB1, GAPDH, SOD2, HERC4, NFKB1, SMAD3, PDIA6, RPS12, CEACAM5, MYOF, STC1, SEMA3C, LOC112694756, ANXA2, ITGB1,
P4HA1, SCEL, KTN1, MYH9, SPAG9, BIRC3, HSPA8, CAV2, IGFBP5, SHANK2, NFKBIA, PHLDB2, ZSWIM6, PTPRJ, PDIA3, MYO1E, PGK1, CALM1, AKAP12, APLP2, FTL, KMT2E, AKAP13, IFI6, HIVEP2,
ATP1B1, ARRDC3, TANC2, ANXA1, CAPZA2, ACTG1, KRT7, CSTB, PM20D1, YWHAZ, GPRC5A, CPE, IGFBP3, RNF213, GBE1, LPP, HOMER1, ATP2B1, EFNA5, FTH1, MORF4L2, HSPD1, MAML3, HNRNPA2B1, BCAR3

Decreased expression (100):
MT2A RABGEF1 MT1X TMTC2 AGO2 MKI67 DDX17 BLZF1 ZBTB20 OSMR NPC1 TMEM165 PRKRIP1 RTN4 RPS24 WDR26 ANKRD10 SCLT1 GCLM CPEB2 KIAA1328 ARL6IP1 SENP5 CAPZA1 ASH1L
CES1 COX16 ITFG1 FOSL1 HM13 LANCL2 SGO2 PNISR MGAT4C RAP2B SYAP1 TM9SF3 PATJ CCNL1 MON2 PPFIA1 SPRED2 ECD PTGS2 MARF1 KDM5A ZXDC METTL15 RBM25 ST14
TMEM39A TCF25 ARL5B POU2F1 MAP3K2 PPP6R2 PRELID2 GPAT3 GORASP2 SLC6A6 TPTEP2-CSNK1E ANKUB1 ADGRF1 SMC4 FRY STAT2 FBXO33 DCUN1D3 GNAI3 KLHL20 CCNI RAB28 DDX50 CAMTA1 AMN1
ANKLE2 UHMK1 TPT1 TMEM263 ARFGEF2 EIF2AK3 RNF19A CAMKMT UBE4A SEC23B TAF1D GAK GPATCH2L ACBD3 GOSR1 CFDP1 KANSL1 HMGN5 COQ10B NDE1 RNF168 KLHL28 ZC3H15 KMT2A FBXO34
